LJP006 SKBR3 24H-celastrol-0.12
Homo sapiens, Enrichr library LINCS L1000 Chem Pert

Set type: genes differentially expressed after treatment with a drug or compound
Resource: https://clue.io/

Up-regulated or higher (45):
ADAMTS1, AGR2, AKAP9, ALDH1A3, ANO10, BHLHE40, BLVRA, CDK19, CEACAM6, CMAHP, COL4A1, CPVL, CRIP1, DDAH1, DNAJB2, DUSP1, EEF1A2, F13A1, FUT8, GALNT6, GATM, H2BC12, IGFBP2, KAT6B, KRT18,
KRT19, LIMK2, MAP4K4, MBNL2, MYO1B, MYO5C, OBSL1, PLA2G2A, PNKP, RTN2, SELENBP1, SELENOP, SLC2A10, SLC67A1, SPARC, SPTLC2, SULT1A1, TCEAL4, TRIP6, TSPAN4

Down-regulated or lower (54):
- ZFP36L2 (ZFP36 like 2 zinc finger CCCH-type)
- ROBO1 (roundabout guidance receptor 1)
- IFIT1 (interferon induced protein with tetratricopeptide repeats 1)
- NFKBIA (NFKB inhibitor alpha)
- CXCL11 (C-X-C motif chemokine ligand 11)
- CXCL10 (C-X-C motif chemokine ligand 10)
- PEG10 (paternally expressed 10)
- NEK2 (NIMA related kinase 2)
- TENT5A (terminal nucleotidyltransferase 5A)
- NTRK2 (neurotrophic receptor tyrosine kinase 2)
- IL7R (interleukin 7 receptor)
- KRT6B (keratin 6B)
- BMP2 (bone morphogenetic protein 2)
- PLAC8 (placenta associated 8)
- CXADR (CXADR cell adhesion molecule)
- NOLC1 (nucleolar and coiled-body phosphoprotein 1)
- GLIPR1 (GLI pathogenesis related 1)
- GCH1 (GTP cyclohydrolase 1)
- LGR5 (leucine rich repeat containing G protein-coupled receptor 5)
- MFHAS1 (multifunctional ROCO family signaling regulator 1)
- SFRP1 (secreted frizzled related protein 1)
- KRT17 (keratin 17)
- BIRC3 (baculoviral IAP repeat containing 3)
- ADI1 (acireductone dioxygenase 1)
- CCL20 (C-C motif chemokine ligand 20)
- IRF1 (interferon regulatory factor 1)
- SNAP25 (synaptosome associated protein 25)
- RELB (RELB proto-oncogene, NF-kB subunit)
- NOTCH1 (notch receptor 1)
- PCSK1 (proprotein convertase subtilisin/kexin type 1)
- IL1RN (interleukin 1 receptor antagonist)
- INPP1 (inositol polyphosphate-1-phosphatase)
- SLC39A14 (solute carrier family 39 member 14)
- MFSD12 (major facilitator superfamily domain containing 12)
- CCL2 (C-C motif chemokine ligand 2)
- FXYD5 (FXYD domain containing ion transport regulator 5)
- TAP1 (transporter 1, ATP binding cassette subfamily B member)
- CXCL8 (C-X-C motif chemokine ligand 8)
- GNAI1 (G protein subunit alpha i1)
- IFIH1 (interferon induced with helicase C domain 1)
- MFNG (MFNG O-fucosylpeptide 3-beta-N-acetylglucosaminyltransferase)
- KRT16 (keratin 16)
- HOXA5 (homeobox A5)
- PLK1 (polo like kinase 1)
- VSNL1 (visinin like 1)
- PIK3R1 (phosphoinositide-3-kinase regulatory subunit 1)
- LTB (lymphotoxin beta)
- MT1E (metallothionein 1E)
- IKBKE (inhibitor of nuclear factor kappa B kinase subunit epsilon)
- TNFAIP3 (TNF alpha induced protein 3)
- GAL (galanin and GMAP prepropeptide)
- SUB1 (SUB1 regulator of transcription)
- CTSV (cathepsin V)
- H4C3 (H4 clustered histone 3)
